BRD-A19918940_LOMATIN_A549_24.0_h_10.0_um
Homo sapiens, Harmonizome dataset LINCS L1000 CMAP Signatures of Differentially Expressed Genes for Small Molecules

Set type: small molecule perturbation
Association: gene-small molecule associations by differential expression of gene following small molecule perturbation
Measurement: gene expression by L1000 assay

Increased expression (32):
ALOX5 AQP9 AZGP1 CCL20 CD14 CDC42EP3 CHI3L1 CX3CR1 CXCR4 DPP4 DPYD FN1 GNA15 GRB7 IFI44 ITGAM KCTD12 LPAR6 MAN1A1 MLPH MMP7 MTSS1 NETO2 PRUNE2 PTGS1
SCUBE2 SEMA3C SNN TCTA TFAP2A TRIM13 TSC22D1

Decreased expression (38):
- 1060P11.3
- AGR2 (anterior gradient 2, protein disulphide isomerase family member)
- ALDOB (aldolase, fructose-bisphosphate B)
- ANXA3 (annexin A3)
- ANXA5 (annexin A5)
- AXL (AXL receptor tyrosine kinase)
- BACE2 (beta-secretase 2)
- CLTB (clathrin light chain B)
- CLU (clusterin)
- CREB3L1 (cAMP responsive element binding protein 3 like 1)
- CRIP1 (cysteine rich protein 1)
- CTSG (cathepsin G)
- DKK1 (dickkopf Wnt signaling pathway inhibitor 1)
- FGF13 (fibroblast growth factor 13)
- FGFR1 (fibroblast growth factor receptor 1)
- GLTP (glycolipid transfer protein)
- GPX3 (glutathione peroxidase 3)
- HOXC6 (homeobox C6)
- HPRT1 (hypoxanthine phosphoribosyltransferase 1)
- IFI27 (interferon alpha inducible protein 27)
- LYRM4 (LYR motif containing 4)
- MATN2 (matrilin 2)
- MGP (matrix Gla protein)
- MTA1 (metastasis associated 1)
- PEBP1 (phosphatidylethanolamine binding protein 1)
- PLPP1 (phospholipid phosphatase 1)
- POPDC3 (popeye domain cAMP effector 3)
- RRAGD (Ras related GTP binding D)
- RRP12 (ribosomal RNA processing 12 homolog)
- SGCE (sarcoglycan epsilon)
- SLC27A2 (solute carrier family 27 member 2)
- SOX9 (SRY-box transcription factor 9)
- SPRED2 (sprouty related EVH1 domain containing 2)
- SPRY2 (sprouty RTK signaling antagonist 2)
- TFF3 (trefoil factor 3)
- THBS4 (thrombospondin 4)
- TM9SF3 (transmembrane 9 superfamily member 3)
- TSPAN8 (tetraspanin 8)
